CPC006 SNUC4 6H-BRD-A36630025-0.35
Homo sapiens, Enrichr library LINCS L1000 Chem Pert

Set type: genes differentially expressed after treatment with a drug or compound
Resource: https://clue.io/

Up-regulated or higher (103):
- ABHD2 (abhydrolase domain containing 2, acylglycerol lipase)
- ACAA2 (acetyl-CoA acyltransferase 2)
- ADAP1 (ArfGAP with dual PH domains 1)
- ADCY2 (adenylate cyclase 2)
- AHR (aryl hydrocarbon receptor)
- AKAP13 (A-kinase anchoring protein 13)
- ALG12 (ALG12 alpha-1,6-mannosyltransferase)
- ALOX5AP (arachidonate 5-lipoxygenase activating protein)
- ANP32A (acidic nuclear phosphoprotein 32 family member A)
- AP1M2 (adaptor related protein complex 1 subunit mu 2)
- APBA1 (amyloid beta precursor protein binding family A member 1)
- APMAP (adipocyte plasma membrane associated protein)
- ASB4 (ankyrin repeat and SOCS box containing 4)
- ATG9A (autophagy related 9A)
- ATOSB (atos homolog B)
- ATXN2 (ataxin 2)
- AURKA (aurora kinase A)
- BAG3 (BAG cochaperone 3)
- BBS10 (Bardet-Biedl syndrome 10)
- BCL2L13 (BCL2 like 13)
- BMAL1 (basic helix-loop-helix ARNT like 1)
- C11orf71 (chromosome 11 open reading frame 71)
- CACNA1I (calcium voltage-gated channel subunit alpha1 I)
- CAPZA2 (capping actin protein of muscle Z-line subunit alpha 2)
- CARTPT (CART prepropeptide)
- CBLL1 (Cbl proto-oncogene like 1)
- CCHCR1 (coiled-coil alpha-helical rod protein 1)
- CD58 (CD58 molecule)
- CD80 (CD80 molecule)
- CDC14B (cell division cycle 14B)
- CDH8 (cadherin 8)
- CDK13 (cyclin dependent kinase 13)
- CMAS (cytidine monophosphate N-acetylneuraminic acid synthetase)
- COLGALT2 (collagen beta(1-O)galactosyltransferase 2)
- DGCR6L (DiGeorge syndrome critical region gene 6 like)
- DLEC1 (DLEC1 cilia and flagella associated protein)
- DOCK6 (dedicator of cytokinesis 6)
- ENPP1 (ectonucleotide pyrophosphatase/phosphodiesterase 1)
- ESM1 (endothelial cell specific molecule 1)
- FBXO24 (F-box protein 24)
- FN1 (fibronectin 1)
- GAPDH (glyceraldehyde-3-phosphate dehydrogenase)
- GFAP (glial fibrillary acidic protein)
- GNG5 (G protein subunit gamma 5)
- HDGFL3 (HDGF like 3)
- HEBP1 (heme binding protein 1)
- HGD (homogentisate 1,2-dioxygenase)
- HLA-DRA (major histocompatibility complex, class II, DR alpha)
- HLF (HLF transcription factor, PAR bZIP family member)
- HLTF (helicase like transcription factor)
- HNRNPH2 (heterogeneous nuclear ribonucleoprotein H2)
- HSPA13 (heat shock protein family A (Hsp70) member 13)
- HTR5A (5-hydroxytryptamine receptor 5A)
- HUNK (hormonally up-regulated Neu-associated kinase)
- INO80B (INO80 complex subunit B)
- ITCH (itchy E3 ubiquitin protein ligase)
- ITGA4 (integrin subunit alpha 4)
- ITGB3 (integrin subunit beta 3)
- ITM2B (integral membrane protein 2B)
- KAZALD1 (Kazal type serine peptidase inhibitor domain 1)
- KCNH4 (potassium voltage-gated channel subfamily H member 4)
- KCNK7 (potassium two pore domain channel subfamily K member 7)
- KDM4A (lysine demethylase 4A)
- KIRREL1 (kirre like nephrin family adhesion molecule 1)
- LCN2 (lipocalin 2)
- LGALS8 (galectin 8)
- LILRB3 (leukocyte immunoglobulin like receptor B3)
- MFSD1 (major facilitator superfamily domain containing 1)
- NOL3 (nucleolar protein 3)
- NOSIP (nitric oxide synthase interacting protein)
- NPAS2 (neuronal PAS domain protein 2)
- NR0B1 (nuclear receptor subfamily 0 group B member 1)
- NR0B2 (nuclear receptor subfamily 0 group B member 2)
- NR1H2 (nuclear receptor subfamily 1 group H member 2)
- NR2F6 (nuclear receptor subfamily 2 group F member 6)
- NR3C1 (nuclear receptor subfamily 3 group C member 1)
- NSUN5 (NOP2/Sun RNA methyltransferase 5)
- OGT (O-linked N-acetylglucosamine (GlcNAc) transferase)
- P2RY2 (purinergic receptor P2Y2)
- PGGT1B (protein geranylgeranyltransferase type I subunit beta)
- PMP22 (peripheral myelin protein 22)
- PNLIPRP1 (pancreatic lipase related protein 1)
- PNLIPRP2 (pancreatic lipase related protein 2 (gene/pseudogene))
- PPIA (peptidylprolyl isomerase A)
- PYY (peptide YY)
- RAB11FIP2 (RAB11 family interacting protein 2)
- RASGRF1 (Ras protein specific guanine nucleotide releasing factor 1)
- RBCK1 (RANBP2-type and C3HC4-type zinc finger containing 1)
- SHTN1 (shootin 1)
- SOS2 (SOS Ras/Rho guanine nucleotide exchange factor 2)
- ST3GAL6 (ST3 beta-galactoside alpha-2,3-sialyltransferase 6)
- TADA3 (transcriptional adaptor 3)
- TAPBPL (TAP binding protein like)
- TCF3 (transcription factor 3)
- TCP10L3 (t-complex 10 like 3 (pseudogene))
- TCTN3 (tectonic family member 3)
- THRA (thyroid hormone receptor alpha)
- TMEM230 (transmembrane protein 230)
- TMX1 (thioredoxin related transmembrane protein 1)
- ZNF813 (zinc finger protein 813)
- ZNF816 (zinc finger protein 816)
- ZNF821 (zinc finger protein 821)
- ZNF83 (zinc finger protein 83)

Down-regulated or lower (74):
- AAK1 (AP2 associated kinase 1)
- ACO2 (aconitase 2)
- ACSL5 (acyl-CoA synthetase long chain family member 5)
- ACTL7A (actin like 7A)
- ADAMTS8 (ADAM metallopeptidase with thrombospondin type 1 motif 8)
- ADK (adenosine kinase)
- ANXA11 (annexin A11)
- AP3S2 (adaptor related protein complex 3 subunit sigma 2)
- ARHGAP35 (Rho GTPase activating protein 35)
- ARPC4 (actin related protein 2/3 complex subunit 4)
- ATG3 (autophagy related 3)
- ATP6V1D (ATPase H+ transporting V1 subunit D)
- ATXN7L1 (ataxin 7 like 1)
- CACNB1 (calcium voltage-gated channel auxiliary subunit beta 1)
- CACNG4 (calcium voltage-gated channel auxiliary subunit gamma 4)
- CACNG5 (calcium voltage-gated channel auxiliary subunit gamma 5)
- CALB2 (calbindin 2)
- CASP10 (caspase 10)
- CCL18 (C-C motif chemokine ligand 18)
- CD36 (CD36 molecule (CD36 blood group))
- CDC42EP2 (CDC42 effector protein 2)
- CDHR1 (cadherin related family member 1)
- CDKN1C (cyclin dependent kinase inhibitor 1C)
- CIB2 (calcium and integrin binding family member 2)
- CIZ1 (CDKN1A interacting zinc finger protein 1)
- CKLF (chemokine like factor)
- CLDN7 (claudin 7)
- CLOCK (clock circadian regulator)
- COBL (cordon-bleu WH2 repeat protein)
- COG7 (component of oligomeric golgi complex 7)
- COL19A1 (collagen type XIX alpha 1 chain)
- COX5B (cytochrome c oxidase subunit 5B)
- CPS1-IT1 (CPS1 intronic transcript 1)
- CRB1 (crumbs cell polarity complex component 1)
- CUEDC1 (CUE domain containing 1)
- CYB5R4 (cytochrome b5 reductase 4)
- DAXX (death domain associated protein)
- DCT (dopachrome tautomerase)
- DDR2 (discoidin domain receptor tyrosine kinase 2)
- DDX10 (DEAD-box helicase 10)
- DIAPH1 (diaphanous related formin 1)
- DNAH3 (dynein axonemal heavy chain 3)
- EDN1 (endothelin 1)
- EGFR (epidermal growth factor receptor)
- EHD1 (EH domain containing 1)
- EIF2B3 (eukaryotic translation initiation factor 2B subunit gamma)
- ESRRA (estrogen related receptor alpha)
- ETFB (electron transfer flavoprotein subunit beta)
- FERMT2 (FERM domain containing kindlin 2)
- FEZ2 (fasciculation and elongation protein zeta 2)
- FOXD2 (forkhead box D2)
- FOXM1 (forkhead box M1)
- GPI (glucose-6-phosphate isomerase)
- GPX1 (glutathione peroxidase 1)
- GRIP2 (glutamate receptor interacting protein 2)
- H3C11 (H3 clustered histone 11)
- IARS2 (isoleucyl-tRNA synthetase 2, mitochondrial)
- IKBKE (inhibitor of nuclear factor kappa B kinase subunit epsilon)
- ISYNA1 (inositol-3-phosphate synthase 1)
- KIF2C (kinesin family member 2C)
- MGRN1 (mahogunin ring finger 1)
- MYBL2 (MYB proto-oncogene like 2)
- NOP14-AS1 (NOP14 antisense RNA 1)
- NPRL2 (NPR2 like, GATOR1 complex subunit)
- OR1D2 (olfactory receptor family 1 subfamily D member 2)
- PLEKHH3 (pleckstrin homology, MyTH4 and FERM domain containing H3)
- PRR5 (proline rich 5)
- PTBP2 (polypyrimidine tract binding protein 2)
- PTPRO (protein tyrosine phosphatase receptor type O)
- PXN (paxillin)
- RECK (reversion inducing cysteine rich protein with kazal motifs)
- RENBP (renin binding protein)
- SNHG20 (small nucleolar RNA host gene 20)
- SPTAN1 (spectrin alpha, non-erythrocytic 1)
